# doxorubicin-3291

Organism: Homo sapiens
Source: Harmonizome dataset CMAP Signatures of Differentially Expressed Genes for Small Molecules
Set type: small molecule perturbation
Association: gene-small molecule associations by differential expression of gene following small molecule perturbation
Measurement: gene expression by microarray

Increased expression (99):
GNRHR, BCAM, TMEM242, FSCN1, RHBDD3, FCGR2C, TUBA4B, HAB1, IL5RA, PSG3, SPINK4, OLFML3, NPM3, HLA-A, TCP11L1, SEMA7A, CLDN11, NR4A2, AP2B1, RGCC, MNMIP1, BCL2L10, S100A2, SAT1, KRT17,
FKBP10, LRRC17, ACTN2, CEL, LRRC15, H3-3B, MYL4, ADAM19, HLA-C, SMARCA1, GNG11, FABP6, E2F5, SYNDIG1, DLX2, RPS2, TM4SF4, ABCC8, ZNF280A, FGL2, ZFTRAF1, SLC9A5, LGALS9, HLA-E, TXNRD2,
ADAM22, CXCR4, XIST, TMEM158, FUT7, RUNX1, PSMD11, PRDM11, ALK, DLGAP4, ALOX15, CAPZB, GLS, EGF, NBL1, LOXL2, NECTIN1, COL1A1, RBP4, RAB6B, TGM2, ECPAS, MYH14, WDTC1, SARM1,
SLC17A4, CNOT3, FOXN3, CTIF, AP1S1, BMP1, CEP41, CLCN7, SCAND2P, LDB3, APLP1, ULBP2, SERPINA3, S100A11, CHD5, CCL13, VWA5A, CGA, SNCA, ATRNL1, HBEGF, DMTN, SLC6A8, S100A8

Decreased expression (100):
ADNP, AMIGO2, AMOTL2, ANKRD49, ARL4A, ASTE1, BAMBI, BCAR3, BCL10, CHD1, COA7, COIL, CSTF1, DDIT4, DKK1, DNAJB1, E2F6, EFNA1, EFNA4, EGR3, ERCC6L, FADD, GPATCH1, GTF2H2B, HILPDA,
HJURP, HOXC6, HSPBAP1, ID3, IER2, IER3, IFRD1, IRS1, IRX5, JMJD1C, KIN, LIPT1, MAP4K3, MED17, MED7, METTL18, MGA, MPHOSPH10, MSL2, MYC, MYNN, NDC80, NFKBIA, NRIP1, NUP153,
OSR2, OXSM, PALB2, PHF21A, PLK2, PNRC1, PNRC2, POLD3, PPAN, PPRC1, PRR15L, PUS3, RANBP6, RAPGEF6, RBM7, RHOB, RIOK2, RLF, RND3, RNF146, RPP38, SEC24B, SLC38A2, SPATA2L, TAF5,
TGS1, TIPARP, TNFRSF1A, TOB1, TRIB1, TSKU, TYW2, VCPKMT, WDR5B, XBP1, ZBED5, ZBTB10, ZBTB24, ZC3H4, ZCCHC2, ZIC1, ZNF107, ZNF217, ZNF267, ZNF273, ZNF274, ZNF443, ZNF587, ZNF84, ZSCAN16
